BRD-K28907958_-666_MCF7_6.0_h_11.1_um
Homo sapiens, Harmonizome dataset LINCS L1000 CMAP Signatures of Differentially Expressed Genes for Small Molecules

Set type: small molecule perturbation
Association: gene-small molecule associations by differential expression of gene following small molecule perturbation
Measurement: gene expression by L1000 assay

Increased expression (64):
1060P11.3, ABCC3, AKR1B10, ALDOC, ANXA4, ARL4C, ASNS, ATF3, ATP1B1, BAX, BEX4, BTG1, BTG2, BTG3, CBS, CD52, CDKN1A, CHAC1, CPA3, CSTA, DDIT4, DHCR7, DKK3, DUSP1, EPHA2,
FAS, FBN2, FDXR, FOSL1, FTH1, GADD45A, GRN, HMGCS1, HOXA5, HOXB2, HSPA6, IL1R2, INSIG1, LGALS4, MCL1, MT1M, NNMT, OBSL1, PCK2, PLK2, PMAIP1, PSAP, PSAT1, RAP1GAP, RARRES2,
RGS2, SDC1, SDC4, SESN1, SIK1, SKAP2, SLC2A6, SLC7A11, SNAI2, TRIM22, TSC22D3, VIM, ZBED2, ZMAT3

Decreased expression (87):
ARL6IP1 ASPM AURKA BUB1 CCNA2 CCNB2 CCNF CDC20 CDCA3 CDCA4 CDCA8 CDK1 CDKN3 CENPA CENPE CENPF CEP55 CKS2 CNOT4 DEPDC1 DIO2 DKK1 DLGAP5 DMD EIF4B
EPS8 FERMT2 FGF13 FOXM1 GABPB1 GPSM2 GRB14 GREB1 GTSE1 HJURP HMGB2 HMMR HSPA1A IGF2BP3 JPT1 KIF14 KIF15 KIF18A KIF18B KIF20A KIF23 KIF2C KIF4A KPNA2 LBR
MKI67 NCAPG NCAPH NDC80 NEIL3 NEK2 NFIB NPY NR2F2 NUSAP1 OLFM1 PBK PDLIM5 PDS5B PLK1 PRC1 PSRC1 PTTG1 RACGAP1 RAPGEF2 RHOBTB3 SHCBP1 SMARCC1 SPAG5 SPC25
SPDEF SPTBN1 TACC3 TCIM TNC TOP2A TPX2 TROAP TTK TUBB4B UBE2C ZC3H4
